BRAF knockdown 96h HT29
Homo sapiens, Enrichr library L1000 Kinase and GPCR Perturbations

Set type: genes differentially expressed after knockdown, knockout, mutation or overexpression of the named gene
Resource: https://clue.io/

Up-regulated or higher (300):
ABCB11, ABCC6, ACADS, ACADVL, ACOXL, ACVR1B, AFF3, AGAP2, AGPAT1, ALK, ALPI, AMACR, ANKRD40CL, AP4E1, APC2, APOL2, ARHGAP44, ARSD, ASIC4, ASMTL-AS1, AVPR2, BAZ2B, BCO1, BIRC7, BOK,
BTNL3, C3orf36, C8orf44, CACFD1, CACNA1G, CACNA1I, CACNB2, CADPS, CALCOCO1, CAPN5, CARF, CAT, CCDC40, CCS, CDC14A, CDH17, CDHR5, CDK13, CDX1, CDX2, CFAP410, CHD5, CHRD, CHRNA4, CLCN6,
CLTC, CNGB1, CNNM1, CNNM2, CNOT4, COX6C, CPT2, CPVL, CSH1, CSH2, CSRNP3, CT62, CTSF, DBT, DCAF13, DELE1, DHRS12, DKFZP547G183, DLG4, DMC1, DNAJC28, DNAJC4, DNM1, DNM2, DUSP8,
DYRK1B, ECH1, EDA, ELOA2, EPS8L3, ERAP1, ERBB3, ERC2-IT1, ERN2, EVX1, FABP2, FARP2, FBXO24, FBXO38, FBXW4, FGF18, FLJ11292, FOXD2, FOXO4, FUT2, FUT6, FUT7, FZD9, GAA, GALE,
GCM1, GFRA2, GH2, GNAO1, GOLGA1, GPR135, GPR162, GPRIN2, GPT, GRN, GUCY1A2, GUCY2C, H1-5, H2AC15, H2BC13, H2BC14, H6PD, HBP1, HCG9, HCRTR1, HDLBP, HEPH, HHLA2, HNF1A, HNF4A,
HNF4G, HRH2, HSD17B14, IDS, IDUA, IFT27, IGH, IGSF9B, IKZF1, IMPG1, INTS3, IQSEC2, ITSN1, JAK3, JPH3, KANSL1L, KCNA6, KCND3, KCNJ4, KCNJ5, KIAA1661, KIF17, KIF5C, KLF17P1, KLHL24,
KLRA1P, KRT19P2, L3MBTL1, LAGE3, LARGE1, LINC03124, LMAN2, LOC100508797, LOC257152, LONP2, LRIT1, LRRN2, LTB4R2, LYRM9, LZTS3, MAP1A, MAP1LC3C, MAP2K5, MAST1, MAST2, MDM2, MEGF8, MGAT3, MIA2, MKRN3,
MMP17, MPC2, MTRF1L, MUC1, MYH14, MYO1A, MYO7B, NAA40, NAGLU, NCOA2, NDUFA5, NEU2, NPFFR1, NPHP1, NPPA, NPY4R, NR1I2, NR5A1, NSUN7, NUCB2, OPLAH, OPRK1, OR3A2, OSGEP, PAFAH2,
PARP3, PATJ, PBRM1, PCDH11Y, PCYT1B, PDE6A, PDK2, PHF20L1, PICK1, PKD2L2, PNLIPRP2, POU3F3, PPARA, PPFIA3, PPP1R14D, PRMT2, PRSS23, PSD, PSORS1C1, PTPRA, RAB2A, RAB40A, RALGPS1, RAP1GAP, REEP2,
RENBP, RETREG2, RND2, RPS20, SAA3P, SACK1E, SAYSD1, SCN2B, SESN1, SGSM2, SHCBP1L, SIGLEC8, SIK2, SIL1, SIRT4, SLC25A23, SLC26A1, SLC2A11, SLC2A4, SLC30A4, SLC6A2, SLC9A3, SMAD6, SMR3A, SORBS3,
SPATA1, SPATA7, SPIDR, SPR, SRC, STK25, STK38, TAPT1, TBX10, TCL6, THBS3, THRA, TLX2, TMEM212, TMEM94, TNXB, TPP1, TRAPPC6A, TRAPPC9, TREH, TRPM1, TSPAN3, TTC38, TTC39A, TTLL3,
TTPA, TTTY2, VAX2, VENTXP1, VHL, VPS13B, VPS16, VPS41, WDR59, WDTC1, XYLB, ZCCHC14, ZER1, ZFYVE26, ZHX3, ZKSCAN1, ZMYM4, ZNF214, ZNF358, ZNF471, ZNF613, ZNF688, ZNF780B, ZNF821, ZSWIM8

Down-regulated or lower (300):
TROAP, PTTG3P, ELOVL6, COQ3, CD300C, CASR, POP1, NCAPH, GINS3, B3GNT4, CCT5, ACSBG1, RRP12, FTSJ1, DIAPH2-AS1, PCNA, EXOSC2, UBA6, POLDIP3, MELK, MCM5, CENPA, MIS18A, NCAPH2, UBE2N,
DSCC1, MTNR1B, CFAP74, TUBA1B, DDX31, UBIAD1, RNGTT, RAE1, CBL, NDUFAB1, TSSC4, LOC100131298, MLLT10, WDR4, NOCT, HAUS5, LPAL2, KIF4A, MCM10, CRYBB3, NOS1, OR12D2, MMP27, RPS3A, PLA2G2E,
JMJD6, BRIX1, ADSL, SDHB, G3BP1, GTSE1, CD58, SLC66A3, DOCK5, IER3, INCENP, BUB1, PTPN14, CFL1, RHO, PFDN4, TFAP4, PDS5A, NOC4L, CDK7, AURKA, HSPA8, RPS18, MTMR8, RAD51,
MYCBP, MIER2, NPM1, PAICS, ZCCHC4, JPT2, GLRX3, CCDC134, ZSCAN5A, DCAF15, OR7E156P, SIVA1, GTF3C4, AUNIP, FAM120C, NTSR1, TEX13B, ZNF324B, RPAIN, CST8, PAFAH1B2, RPS24, MAP7D3, ARHGAP11A, ENTPD7,
MYO19, EP400, GRPEL1, PFDN2, ZNF143, ITGAE, NCAPG, PPRC1, SLC25A22, EMC1, MED31, CLDN11, PA2G4, RRP8, PSMD13, RBFA, S100A13, SCAND2P, EMC6, KSR1, KRT16, CHAT, PTGES3, TXNL4A, SUV39H1,
PNP, RRP9, DHODH, NSDHL, RPL23A, TRAIP, DRICH1, TIPIN, TOP3A, CCNB2, TAF4B, HOXD9, NUP188, GPR107, EIF2B1, RPS4X, NUP37, RNF126P1, NPHP4, NEK2, LENEP, CEACAM3, CGGBP1, NUP85, PLK4,
UTP25, H2AX, TMSB10, NUFIP1, TEDC2, EDRF1, RBM19, SH3TC2, ANAPC1, ELAC2, PIAS4, CDK4, NCLN, NR2F6, ADAM19, PRAMEF11, AOC2, NRF1, BNIP1, RPS14, MRPL12, BRCA1, LOC100131510, RUVBL1, QPCTL,
PES1, RPL9, EBNA1BP2, SZRD1, DKC1, CDCA8, SLC25A17, EYA3, TUBA1C, RIF1, POLR3K, VPS53, INPP1, LETM1, ATAD5, WRAP53, POP4, SNTB2, PRIM1, PTPN12, CAMSAP1, QSER1, ACOT9, MRPS12, NOC2L,
CDC6, WNT16, POLR2I, LYZL6, FOSL1, MCM7, CA5A, GNAI3, SMIM8, SMARCD1, CCKAR, NPY2R, NUP205, CHAF1B, PCIF1, EGR1, NUP155, RPA3, RPL24, FGF23, RRP15, MTOR, SMC4, ELK4, CDC25C,
RPL21, ARK2N, YJU2, NUP88, RANBP1, CEP97, SMYD5, AXIN1, MRPL20, CDC25A, ABCG4, GAPDH, PSG11, RPS10, DUS2, ARR3, KLHL18, DHX34, FOXC2, URB1, RPL7A, CNOT9, GPR75, SNRPG, ERCC6L,
CCDC85B, WAPL, PVT1, PUS1, GEMIN4, MRTO4, SNRPD1, BTF3, TSR1, SPTBN1, CWF19L1, COX10, DRAP1, RPUSD2, EXO1, MCMBP, TIMM50, TUB, UBE2C, CHRNB3, RPLP0, SF3A2, GMEB1, RPL27, NLE1,
PSMC3IP, URB2, WDHD1, MRPS34, EPS15L1, CCNB1, ASF1B, KIF2C, CDCA3, MED27, HJURP, ADAM20, CSTF2, E2F1, TLR6, RFC1, CENPF, BIRC5, MED18, SHPK, DDX28, FANCA, MKI67, MTAP, CHAF1A
